Gene set: SYNCRIP
Species: Homo sapiens
Database: Harmonizome dataset LINCS L1000 CMAP CRISPR Knockout Consensus Signatures
Description: synaptotagmin binding, cytoplasmic RNA interacting protein. This gene encodes a member of the cellular heterogeneous nuclear ribonucleoprotein (hnRNP) family. hnRNPs are RNA binding proteins that complex with heterogeneous nuclear RNA (hnRNA) and regulate alternative splicing, polyadenylation, and other aspects of mRNA metabolism and transport. The encoded protein plays a role in multiple aspects of mRNA maturation and is associated with several multiprotein complexes including the apoB RNA editing-complex and survival of motor neurons (SMN) complex. Alternatively spliced transcript variants encoding multiple isoforms have been observed for this gene, and a pseudogene of this gene is located on the short arm of chromosome 20. [provided by RefSeq, Dec 2011] (NCBI Entrez Gene Database, 10492)
Link: https://ncbi.nlm.nih.gov/gene/10492
Set type: gene perturbation
Association: gene-gene associations by differential expression of gene A following perturbation of gene B
Measurement: gene expression by L1000 assay

Increased expression (250):
LGALS3BP, TIMM22, PUF60, SLPI, CCL20, TSPAN8, ASS1, TNNC1, AQP3, KRT14, RELB, MYBPC1, NSG1, AKR1B10, HSPA1A, RGS4, CX3CR1, MSLN, MVP, HSPH1, PTP4A3, HSPA2, FGB, LGALS4, TNNT1,
EEF1D, UCP2, SLC39A4, KRT7, XIC, PLAAT3, C3, SCG5, TIMP4, MRPS16, RBM39, CDH2, ABLIM1, CHEK2, ATF3, DNM1L, SNHG32, PEG10, CXCL5, BMP2, OLFML2A, SULT1A1, UGT2B28, CLIC3, DNAJB1,
OXTR, PYCARD, HSPA6, TAF10, PRKCA, IRS2, DEPP1, KLHL41, AMIGO2, DOK5, CHST15, SCN3A, CHI3L2, PNMA2, TNFAIP2, ICAM2, LAMC2, DSP, QPRT, PAPSS2, MUC5B, TBCB, AHCY, AACS, TAC1,
PKD1P1, TRO, SCGB2A1, SARS1, KRT17, IGFBP1, KRT8, SELENOW, EEF1A2, TOX, CLNS1A, RAB21, CYBA, BST2, HSPB1, PHF11, MX2, PGLS, ADAMTS5, COL3A1, DDX11, KLK10, HSF1, LGR5, LUM,
TMEM45A, FGF1, MATN2, LAMB3, CAND2, AMDHD2, MUC16, COL5A1, EIF3H, MYOT, OSBPL9, BRINP3, GABRP, PPIF, HSPA12A, CAPNS1, SLN, PITX3, ERGIC3, LMCD1, MYOZ2, FGG, EIF5A, RGS16, AKR1B1,
POSTN, DDX42, CLIC5, ARPC4, SPINK1, PENK, ROBO1, STXBP2, ATIC, INHBE, PDE4DIP, RUBCNL, MIA, CLTB, ERP29, BEX3, GARRE1, SERPINH1, MYH10, DENND2D, TNNC2, OBSL1, GLDC, IL32, BOP1,
FOXO1, TAGLN2, KLF4, NPDC1, SMPX, CCN2, IFI27, IL1B, CSRP3, ARPC1B, KRT16, FCGBP, SULT1A2, CDK2AP2, CFB, NDRG4, ID3, MAGED2, PXDN, PLEKHB1, TRIM8, IFI6, LETMD1, NDUFS8, PSMA7,
NEAT1, NINJ1, ARFIP2, VAMP2, HMGA1, MEG3, SUPT7L, PPA1, GAP43, H2AC6, HIGD2A, CAPG, KLK5, ACTA1, VPREB1, LTBP2, PAPPA, MYL2, OPTN, GALNT2, ATP5MC2, HAND2-AS1, H1-10, NADSYN1, SLC7A1,
ELF1, ADGRE5, GCH1, TNS3, NPIPA1, NDUFV1, KCTD12, SST, NAT1, DEFB1, MBNL2, CRABP1, ERBB2, PARN, ABCA8, BAX, NEDD9, GPR17, PLP1, IL15, CRIP1, MTA1, LCP1, PRMT1, CTSD,
CKM, SCUBE2, CNPY3, YWHAZ, BCL3, IKBKE, EIF3K, MAP2K5, ZNF331, PMP2, TNIP1, POP5, PGGHG, RFTN1, LYPD1, LIMCH1, TPD52L2, PSMB8, PFKM, ANKRD1, TNFRSF10B, UBXN1, FOSL2, VPS35, NEBL

Decreased expression (249):
MAP7, TMEM158, TPSAB1, HOPX, CPB1, SLC6A8, CPA3, KIF20A, CEACAM6, PHACTR2, PDGFC, SELENOP, NIBAN1, PCP4, NRN1, HBB, SEPTIN10, APLP2, CYP2B6, CITED2, PRKACB, FAM3C, TPD52L1, DCPH1, LYZ,
ADAM9, CDS1, CLU, MERTK, CAMP, ACTG2, MAD2L1, SDC2, SLC37A4, FBLN1, COMMD8, CENPU, MAN1A1, CD44, IGFBP5, CLEC2B, TMEM106B, TSPAN5, IDO1, RPS6KA2, CPOX, AHSP, ANPEP, EPS8, HBD,
ACSL1, RNASE1, FGFR3, MDFIC, S100A8, FGFR1, PLPP3, FGF13, STOM, MET, ASPH, AGPAT5, RRM2, SMS, NPM3, CAV2, SLC27A2, TBC1D9, CD99, PDP1, SLC35A3, SEC23A, MNDA, FUCA1, PBK,
COX7B, UFL1, CALD1, NTS, GNG11, MGLL, GATA2, GPNMB, LMO3, LBR, SFRP1, TFPI, FEZ1, PSRC1, GLUL, CREG1, RACGAP1, RPS6KA5, NETO2, PLN, TEX30, HHEX, MYH11, TNC, PHLDA1,
FABP4, KIF14, GPSM2, DCK, CCND2, RNF128, OLFM1, FOXF1, NHERF1, PDHX, TOB1, KIF5B, PFDN4, STK17A, ELANE, CA2, MID1, APIP, RWDD1, NACC2, DPYSL3, CPE, FZD6, MFHAS1, ITGA6,
DYNLT1, RHOBTB3, CORO1C, PAGE4, ERLIN2, HSD17B6, TENT5C, WWTR1, AK4, ZBTB18, ADARB1, PRDX2, KANK1, CFD, RHOB, KANK2, RAD23B, SLC1A3, CLDND1, TFF3, TMX1, LTBP1, RPS4Y1, CCNE2, PRKCB,
DEFA4, ITGB3BP, PEX3, ALAS2, ADCY1, ATP10D, ABCD3, COXFA4, GTF2H5, TPRKB, JAG1, INSIG1, ENPP1, MPO, FBXL5, GSTA1, ADIRF, KIF23, SLC39A8, NBPF10, DLGAP5, TBL1XR1, DPM3, TSPAN1, CCNC,
RNF11, TENT5A, FBXO5, CXCL9, SPINK2, PSMA2, CCL19, CDC42EP3, FBXL7, DCLK1, ZNF652, RAB4A, NDNF, TACSTD2, ITGA2, CCNB2, CHKB, RAB11FIP2, DDHD2, KCND3, SAP30, EXPH5, SNX10, SC5D, TBC1D9B,
NOTCH2, ZNF124, G3BP2, HS3ST1, SYT1, RBPMS, DHRS9, MSANTD2, GALNT11, SMPDL3A, EPAS1, BNIP3, PRDX4, MED23, FBN1, NFATC3, KAT2B, RBX1, TRH, DSE, DYNLT3, RMND1, CAMK2N1, RAD51AP1, DCAF10,
RAP1A, DHDDS, UBB, MB, SRP9, NEK2, COTL1, ESR1, SF3B5, NDUFA6, SPAG5, SERINC1, WFDC1, SDHD, SH3BGRL, MMP9, PKD2, TSPAN13, C1QB, MS4A3, CEP170, LRP2, CD84, CYTL1
